Organism: Homo sapiens
Source: Harmonizome dataset Tahoe Therapeutics Tahoe 100M Perturbation Atlas
Set type: drug perturbation
Association: gene-drug perturbation associations by differential expression of gene following drug perturbation
Measurement: gene expression by RNA-seq

Increased expression (100):
- GAPDH (glyceraldehyde-3-phosphate dehydrogenase)
- TOP2A (DNA topoisomerase II alpha)
- VIM (vimentin)
- IGFBP3 (insulin like growth factor binding protein 3)
- TAF1D (TATA-box binding protein associated factor, RNA polymerase I subunit D)
- YBX3 (Y-box binding protein 3)
- PNISR (PNN interacting serine and arginine rich protein)
- WAC (WW domain containing adaptor with coiled-coil)
- NUP58 (nucleoporin 58)
- GOLGA4 (golgin A4)
- CENPF (centromere protein F)
- ZNF292 (zinc finger protein 292)
- HNRNPU (heterogeneous nuclear ribonucleoprotein U)
- NAMPT (nicotinamide phosphoribosyltransferase)
- P4HA1 (prolyl 4-hydroxylase subunit alpha 1)
- BASP1 (brain abundant membrane attached signal protein 1)
- ANKRD28 (ankyrin repeat domain 28)
- RBM39 (RNA binding motif protein 39)
- NAP1L1 (nucleosome assembly protein 1 like 1)
- TXNIP (thioredoxin interacting protein)
- BIRC3 (baculoviral IAP repeat containing 3)
- DEK (DEK proto-oncogene)
- NUCKS1 (nuclear casein kinase and cyclin dependent kinase substrate 1)
- CALM2 (calmodulin 2)
- HSP90AA1 (heat shock protein 90 alpha family class A member 1)
- SETD5 (SET domain containing 5)
- EIF2S2 (eukaryotic translation initiation factor 2 subunit beta)
- HILPDA (hypoxia inducible lipid droplet associated)
- AKAP12 (A-kinase anchoring protein 12)
- MAP3K2 (mitogen-activated protein kinase kinase kinase 2)
- PRRC2C (proline rich coiled-coil 2C)
- PHLDB2 (pleckstrin homology like domain family B member 2)
- PHF20 (PHD finger protein 20)
- RPL23 (ribosomal protein L23)
- THOC2 (THO complex subunit 2)
- TPX2 (TPX2 microtubule nucleation factor)
- SLC2A3 (solute carrier family 2 member 3)
- NPM1 (nucleophosmin 1)
- DGKD (diacylglycerol kinase delta)
- NCAPD2 (non-SMC condensin I complex subunit D2)
- PABPC1 (poly(A) binding protein cytoplasmic 1)
- CANX (calnexin)
- LDHA (lactate dehydrogenase A)
- WDFY2 (WD repeat and FYVE domain containing 2)
- KIF4A (kinesin family member 4A)
- ERRFI1 (ERBB receptor feedback inhibitor 1)
- RBM25 (RNA binding motif protein 25)
- ERO1A (endoplasmic reticulum oxidoreductase 1 alpha)
- ANKRD12 (ankyrin repeat domain 12)
- ECT2 (epithelial cell transforming 2)
- ERC2 (ELKS/RAB6-interacting/CAST family member 2)
- KIAA1328 (KIAA1328)
- PPFIBP1 (PPFIB scaffold protein 1)
- KIAA1958 (KIAA1958)
- CKAP2 (cytoskeleton associated protein 2)
- ERCC6L2 (ERCC excision repair 6 like 2)
- SMC4 (structural maintenance of chromosomes 4)
- ANP32B (acidic nuclear phosphoprotein 32 family member B)
- RPS3 (ribosomal protein S3)
- MAPKAP1 (MAPK associated protein 1)
- SPAG9 (sperm associated antigen 9)
- MATR3 (matrin 3)
- ASXL1 (ASXL transcriptional regulator 1)
- MIS18BP1 (MIS18 binding protein 1)
- NGLY1 (N-glycanase 1)
- TXNRD1 (thioredoxin reductase 1)
- SEPTIN7 (septin 7)
- VMP1 (vacuole membrane protein 1)
- RANBP2 (RAN binding protein 2)
- OSMR (oncostatin M receptor)
- ABL1 (ABL proto-oncogene 1, non-receptor tyrosine kinase)
- ZMYND8 (zinc finger MYND-type containing 8)
- TRPC4AP (transient receptor potential cation channel subfamily C member 4 associated protein)
- AXL (AXL receptor tyrosine kinase)
- RNF145 (ring finger protein 145)
- ITGA2 (integrin subunit alpha 2)
- SGO2 (shugoshin 2)
- HSP90AB1 (heat shock protein 90 alpha family class B member 1)
- CRIM1 (cysteine rich transmembrane BMP regulator 1)
- ACTR2 (actin related protein 2)
- MBNL1 (muscleblind like splicing regulator 1)
- MKI67 (marker of proliferation Ki-67)
- SETD2 (SET domain containing 2, histone lysine methyltransferase)
- HJURP (Holliday junction recognition protein)
- OGA (O-GlcNAcase)
- GPBP1 (GC-rich promoter binding protein 1)
- RRBP1 (ribosome binding protein 1)
- UBE2O (ubiquitin conjugating enzyme E2 O)
- SNX14 (sorting nexin 14)
- H3-3B (H3.3 histone B)
- CEP295 (centrosomal protein 295)
- HNRNPC (heterogeneous nuclear ribonucleoprotein C)
- DERA (deoxyribose-phosphate aldolase)
- PIKFYVE (phosphoinositide kinase, FYVE-type zinc finger containing)
- CHD1 (chromodomain helicase DNA binding protein 1)
- MARK3 (microtubule affinity regulating kinase 3)
- MAP3K5 (mitogen-activated protein kinase kinase kinase 5)
- NAP1L4 (nucleosome assembly protein 1 like 4)
- CENPE (centromere protein E)
- MIB1 (MIB E3 ubiquitin protein ligase 1)

Decreased expression (100):
- ZC3HAV1 (zinc finger CCCH-type containing, antiviral 1)
- HMGA2 (high mobility group AT-hook 2)
- PKM (pyruvate kinase M1/2)
- INTS6 (integrator complex subunit 6)
- MT2A (metallothionein 2A)
- KCNMA1 (potassium calcium-activated channel subfamily M alpha 1)
- ZSWIM6 (zinc finger SWIM-type containing 6)
- EGR1 (early growth response 1)
- FTL (ferritin light chain)
- POLR2A (RNA polymerase II subunit A)
- PODXL (podocalyxin like)
- HLA-B (major histocompatibility complex, class I, B)
- COL5A1 (collagen type V alpha 1 chain)
- MAP1B (microtubule associated protein 1B)
- LAMA5 (laminin subunit alpha 5)
- ZBTB20 (zinc finger and BTB domain containing 20)
- PRKCA (protein kinase C alpha)
- CCNH (cyclin H)
- CD44 (CD44 molecule (IN blood group))
- ARHGAP26 (Rho GTPase activating protein 26)
- LOC112694756 (uncharaterized LOC112694756)
- POTEF (POTE ankyrin domain family member F)
- HSPA5 (heat shock protein family A (Hsp70) member 5)
- TMSB10 (thymosin beta 10)
- SLC38A2 (solute carrier family 38 member 2)
- HM13 (histocompatibility minor 13)
- SPTAN1 (spectrin alpha, non-erythrocytic 1)
- CCND1 (cyclin D1)
- PRSS23 (serine protease 23)
- SPOCK1 (SPARC (osteonectin), cwcv and kazal like domains proteoglycan 1)
- AEBP2 (AE binding protein 2)
- ENO2 (enolase 2)
- N4BP2L2 (NEDD4 binding protein 2 like 2)
- RORA (RAR related orphan receptor A)
- PCNX2 (pecanex 2)
- IGF2 (insulin like growth factor 2)
- RIGI (RNA sensor RIG-I)
- SERPINE2 (serpin family E member 2)
- FNDC3A (fibronectin type III domain containing 3A)
- HDAC9 (histone deacetylase 9)
- CEMIP2 (cell migration inducing hyaluronidase 2)
- ABL2 (ABL proto-oncogene 2, non-receptor tyrosine kinase)
- ZC3H12B (zinc finger CCCH-type containing 12B)
- DDX60 (DExD/H-box helicase 60)
- TBCA (tubulin folding cofactor A)
- PRH1 (proline rich protein HaeIII subfamily 1)
- ITGB4 (integrin subunit beta 4)
- ARHGEF28 (Rho guanine nucleotide exchange factor 28)
- RBMS1 (RNA binding motif single stranded interacting protein 1)
- NAV2 (neuron navigator 2)
- IARS1 (isoleucyl-tRNA synthetase 1)
- MTHFD1L (methylenetetrahydrofolate dehydrogenase (NADP+ dependent) 1 like)
- RAB7A (RAB7A, member RAS oncogene family)
- SLC25A37 (solute carrier family 25 member 37)
- RPS29 (ribosomal protein S29)
- ZFAND5 (zinc finger AN1-type containing 5)
- IFIT2 (interferon induced protein with tetratricopeptide repeats 2)
- LARP4B (La ribonucleoprotein 4B)
- OGDH (oxoglutarate dehydrogenase)
- SEL1L (SEL1L adaptor subunit of SYVN1 ubiquitin ligase)
- RALY (RALY heterogeneous nuclear ribonucleoprotein)
- PMEPA1 (prostate transmembrane protein, androgen induced 1)
- ASAP1 (ArfGAP with SH3 domain, ankyrin repeat and PH domain 1)
- SCD (stearoyl-CoA desaturase)
- HIVEP1 (HIVEP zinc finger 1)
- SLC30A9 (solute carrier family 30 member 9)
- RPS11 (ribosomal protein S11)
- SUMF1 (sulfatase modifying factor 1)
- ZFP36L1 (ZFP36 like 1 zinc finger CCCH-type)
- JARID2 (jumonji and AT-rich interaction domain containing 2)
- SETX (senataxin)
- FAM120B (family with sequence similarity 120 member B)
- SPATS2L (spermatogenesis associated serine rich 2 like)
- TNS3 (tensin 3)
- RPL19 (ribosomal protein L19)
- KDM4B (lysine demethylase 4B)
- ITPR3 (inositol 1,4,5-trisphosphate receptor type 3)
- BICD1 (BICD cargo adaptor 1)
- SND1 (staphylococcal nuclease and tudor domain containing 1)
- RAD51B (RAD51 paralog B)
- PDLIM7 (PDZ and LIM domain 7)
- PCF11 (PCF11 cleavage and polyadenylation factor subunit)
- BRD4 (bromodomain containing 4)
- FNIP1 (folliculin interacting protein 1)
- RAI14 (retinoic acid induced 14)
- FRMD6 (FERM domain containing 6)
- RERE (arginine-glutamic acid dipeptide repeats)
- RNF213 (ring finger protein 213)
- PRR16 (proline rich 16)
- PKP4 (plakophilin 4)
- HDLBP (high density lipoprotein binding protein)
- SH3KBP1 (SH3 domain containing kinase binding protein 1)
- CD55 (CD55 molecule (Cromer blood group))
- NRG1 (neuregulin 1)
- SLCO4A1 (solute carrier organic anion transporter family member 4A1)
- CHD9 (chromodomain helicase DNA binding protein 9)
- HLA-C (major histocompatibility complex, class I, C)
- WARS1 (tryptophanyl-tRNA synthetase 1)
- ATG7 (autophagy related 7)
- USO1 (USO1 vesicle transport factor)

Set: Proglumide_SW 1271
Proglumide perturbation in SW 1271 cell line (Tahoe Therapeutics)
